CPC005 VCAP 6H-isoxsuprine hydrochloride-10.0
Homo sapiens, Enrichr library LINCS L1000 Chem Pert

Set type: genes differentially expressed after treatment with a drug or compound
Resource: https://clue.io/

Up-regulated or higher (20):
- AGK (acylglycerol kinase)
- ALDH6A1 (aldehyde dehydrogenase 6 family member A1)
- ASGR2 (asialoglycoprotein receptor 2)
- ASH1L (ASH1 like histone lysine methyltransferase)
- ATXN7L1 (ataxin 7 like 1)
- BECN1 (beclin 1)
- BNIP3L (BCL2 interacting protein 3 like)
- CCDC33 (coiled-coil domain containing 33)
- CCDC40 (coiled-coil domain 40 molecular ruler complex subunit)
- CCHCR1 (coiled-coil alpha-helical rod protein 1)
- CD6 (CD6 molecule)
- DCPS (decapping enzyme, scavenger)
- FAM120A (family with sequence similarity 120 member A)
- FASTKD2 (FASTK mitochondrial RNA regulator 2)
- FKBP4 (FKBP prolyl isomerase 4)
- HEG1 (heart development protein with EGF like domains 1)
- HLA-DRA (major histocompatibility complex, class II, DR alpha)
- PLEKHM1 (pleckstrin homology and RUN domain containing M1)
- PSMG1 (proteasome assembly chaperone 1)
- ZNF232 (zinc finger protein 232)

Down-regulated or lower (30):
- CTTN (cortactin)
- FOXC2 (forkhead box C2)
- CLEC7A (C-type lectin domain containing 7A)
- PDLIM4 (PDZ and LIM domain 4)
- DECR2 (2,4-dienoyl-CoA reductase 2)
- C6orf62 (chromosome 6 open reading frame 62)
- CCR1 (C-C motif chemokine receptor 1)
- BAZ2A (bromodomain adjacent to zinc finger domain 2A)
- CSK (C-terminal Src kinase)
- ID4 (inhibitor of DNA binding 4)
- GRB7 (growth factor receptor bound protein 7)
- ARHGDIB (Rho GDP dissociation inhibitor beta)
- APOOL (apolipoprotein O like)
- CAST (calpastatin)
- ADRA1A (adrenoceptor alpha 1A)
- CA3 (carbonic anhydrase 3)
- TM4SF1 (transmembrane 4 L six family member 1)
- EIF5A (eukaryotic translation initiation factor 5A)
- GRM4 (glutamate metabotropic receptor 4)
- IL16 (interleukin 16)
- AASS (aminoadipate-semialdehyde synthase)
- SLCO5A1 (solute carrier organic anion transporter family member 5A1)
- ZNHIT6 (zinc finger HIT-type containing 6)
- AKIRIN2-AS1
- AKR1A1 (aldo-keto reductase family 1 member A1)
- ADK (adenosine kinase)
- ADCY9 (adenylate cyclase 9)
- CEP104 (centrosomal protein 104)
- CLCNKB (chloride voltage-gated channel Kb)
- MARS1 (methionyl-tRNA synthetase 1)
